ILF3 (DataSet_02_94)
Homo sapiens, KnockTF

Method: differential expression after knockdown or knockout of a transcription factor or cofactor; direction is not given

Most changed genes, in the source's order (500):
MCTP1 IGF1 IL10RA SKAP1 DAO GRIK2 PGLYRP2 TLX1 PKIA CYP46A1 CYP4F2 SLC45A4 RASGRP2 RIPOR2 ZNF534 EPHB3 SLC8A2 DNMT3L COL6A3 GNAO1 PLPP2 PKD1L1 WNT5A PRKX GABRA2
SSC5D CHIT1 GPR61 HDX LILRB3 ADAMTSL3 KCNN3 TM4SF18 SAMD12 CYS1 IL21R CACNA1C ARHGEF33 PRSS30P PHACTR1 PRDM8 PDGFD EXD1 SELENOV LOC100289473 MAP2 LTB ROS1 SLC1A3 KIF1A
SAMD14 TRIM72 PRSS22 SLIT2 TMOD2 ABCA9 FER1L5 SPNS3 BLK SLC5A10 BDKRB2 ACTN2 ACCS COL12A1 SLC25A48 SLC25A34 ALOX5AP CELF4 CAND2 SLC13A4 PSG1 FYB1 PPIL6 SAA2 CCDC154
HMGCS2 GUCY2C OTOF SLCO1C1 CCDC144BP HIC1 ADAT3 PCDHGC4 LAMB3 INSIG1 RAB3C KLK14 FBXL16 CYTH4 IQCH ELOVL4 SYCP3 TDRD6 BCL2A1 RIPOR3 RASL11B RPLP0P2 PTK6 CDHR5 TMPRSS4
LRRC8C-DT MUC5B FGL2 PPP1R3A EYS CTAGE1 ACE HLA-DQB1 C1orf54 MDFIC DENND2D LINC03040 LRP2 SPOCK1 FRMD1 LRATD1 JCAD ECEL1 SELL ARMH1 DISP2 LDB2 KCNS3 BACH2 CA2
TMEM125 APOD PNMA2 TMEM82 MYO3B SACK1E IRF6 CDHR1 SLC24A2 AMIGO3 LINC02908 LYPD6 PRR19 LHFPL5 PKHD1L1 IL17B SULT1C2 ASPDH DNAI3 ITGBL1 TMEM63C SLCO2A1 LHB MST1R HEPHL1
CATSPER1 LY6G5C RNASE13 C11orf65 IKZF2 LGR6 RAB33A LRRC43 ALOXE3 C5orf47 NEURL3 CCDC81 FAT4 MCUB LGALS7B OSBPL1A GC SLC26A5 CGB7 SLC15A3 SUSD2 RLBP1 FLACC1 IYD CDYL2
BST1 SDSL ZMYND12 KRTAP2-2 UPP2 HOXA7 RHBDL3 DAAM2 MEGF11 GABRG1 SCG2 CYP4F22 SPIB MYO1A LILRA2 SNORD22 RNASEL TCN2 PYGM CCN6 TMEM17 WIPF3 C16orf89 CDH23 NRIP3
AQP3 LOC100130950 RHOV AMH C2orf81 FSCN2 DACT3 DCHS2 LINC02145 MLPH LRRC17 SMPD3 GNMT HBQ1 VNN2 TMC4 DDX60L EYA4 MED12L RYR1 RASL10A CES1P1 SEMA3C SLC25A47 CFAP100
ANKK1 SIGIRR DHDH TRAF3IP3 RAPGEF3 TRPM3 CD33 LOXL1 VWA5B2 CARD11 KLRC2 CHRND SNORA22 SPTBN5 PCSK1N ADCY4 FXYD4 ALPK3 CD83 SLC13A2 SEPTIN3 MAG DLX5 NTN5 ZNF474
PDILT HSPA6 CMKLR1 SPACDR PSD CD82 PHEX HIVEP3 ANXA1 ASB16 LGI3 CHRM4 PTPRT LOC441666 CCT6B MYO1G CTXN1 KCNQ5 CDKN2B-AS1 HGFAC MVD RHPN1 LCA5L ABCA10 COL14A1
VMO1 NPAS1 DDX25 ANGPT2 CD14 SCN4A KRT31 SNPH P2RX3 WNT5B VIPR1 CHD5 ENAM NLRP12 ALLC SCHIP1 SLC16A12 OTOA CFAP157 KCNJ9 RANBP3L IQUB SLC16A9 KCNAB1 LONRF2
SLC6A19 C2CD4C MACC1 FBXL22 PCDHA9 AKR1B15 USP51 SCNN1D TMIGD2 CSTA IL27 ODAD3 SAXO5 TTLL10 SHBG UNC13A MYCBPAP COPZ2 UGT1A1 SNORA71B CIMAP1C UGT1A6 SGSM1 SLC15A1 RPGRIP1
SLC22A17 NTN1 PLCB2 LGALS3 ABHD1 TG TRAPPC5 ISM1 TRERF1 PLGLA COL6A4P1 FAM53A TNNT1 SLC11A1 FCGR2A SLC5A11 CCDC74B TPD52L1 DUSP13B SHD TNFAIP2 ENPP4 PTGS1 MGAT3 ZFYVE28
SNAI3 MAFB KLRK1 BMP6 H1-4 RXFP4 EPHA10 BIRC3 TSSK3 TLCD3B MEI1 ICA1 ALOX5 CD79A CDH6 MIR1307 RASSF8 OSBP2 VSIR TCEAL7 MMP3 FZD9 AKR1C4 CNTNAP2 NOS2
CD101 NAV1 SLC10A4 AKNAD1 KIF26B DNAH12 TMEM151A SLC35F3 RGS9BP ECT2L OR2H1 KRT40 PCDHGA8 PCDHGA9 SMPX PLCH2 CES4A BHMT IGFBP5 RETREG1 MEFV SELENOM PRODH FASN NOTCH3
LAIR2 ZNF781 WT1 FLRT1 SLC22A15 ALOX12B NOXA1 UPK3A ODAM HS6ST2 PBLD AQP4 CRYBB3 CCDC85B HS3ST3A1 XPNPEP2 PDE5A FAM169BP FBN3 PLA2G3 ITGB7 GUCY1A2 FAM151A CXXC4 ANKRD20A4P
CCDC73 RUFY4 MMP1 SIGLEC14 NID1 PEDS1-UBE2V1 SYS1-DBNDD2 PAX6 CALCRL PRSS8 CLEC4M GALNT12 STARD8 CDH26 ZAP70 CHI3L2 ZNF524 ATRNL1 SSTR1 ZAR1L TPRN SLC26A4 GIP DENND2A OXCT2
DRC2 LRRC25 LOC100294362 ZNF568 MVK B3GNT8 RGS11 TGFB2 RNFT2 PLA2G1B SEMA4D PEX7 XG ARHGEF37 KANK3 BLVRB TBX10 UNC5B CBY2 LAMA2 TRPV3 FAM27C NOXO1 BSPRY SLC45A1
HOXA6 SCGN CIDEC SCAND1 TEC GBP3 SNCG SPTBN4 AGAP2 DOCK8 CHAD ITGAL AMN CTRB2 GREM2 PRAP1 APH1B GAL3ST1 USH1C FOXP3 MSH4 SIGLEC1 PAPPA2 KCNQ4 SFRP5
